# LJP006 HME1 24H-NVP-TAE684-1.11

Organism: Homo sapiens
Source: Enrichr library LINCS L1000 Chem Pert
Set type: genes differentially expressed after treatment with a drug or compound
Resource: https://clue.io/

Up-regulated or higher (140):
CCNB1IP1, LXN, PLEKHA5, MKRN1, LITAF, IGFBP2, H2AC25, EIF4B, IGBP1, WT1, LTA4H, PAN2, H2BC5, ELF3, S100P, CEACAM5, SNHG32, GULP1, ZFP36L2, SERINC5, CA12, VPS51, RNF44, SLC38A1, NPIPB3,
C1S, VAT1, CDK19, BTG1, CAMLG, SEMA6A, FBLN1, NUPR1, TPP1, PAPSS2, NFKBIA, SST, RAB31, C14orf132, BCL6, FXYD3, SYT1, PCBP2, SOD2, TMT1A, RNASET2, IFITM1, SOX4, RIOK3, NFIL3,
CDKN1C, RPL28, DUSP4, CHI3L1, STK38, CTDSP2, AQP3, PERP, MXI1, FAXDC2, TSC22D3, ST6GALNAC2, GDF15, TBX2, MAN2B1, USP3, H2AC6, RPS6KA2, CEMIP, ABCA1, MAOA, SCPEP1, LMOD1, RARRES1, SPON1,
PTGIS, SFRP4, ANKRD36B, TRIM8, ACTG2, CP, KRT17, PDCD4, HSD17B11, MEIS1, SRGN, CLDN10, CITED2, MAPKAPK2, RB1CC1, PSAP, WDR19, RGCC, TFPI2, RBP1, TPD52L1, IGF1R, LETMD1, AREG, CCL5,
SAT1, PRUNE2, IRS2, HBP1, DCN, ZNF277, POLR1D, SQSTM1, PLCB1, ABCC3, DACH1, CFD, PARP4, GABARAPL1, GBP2, CSTA, LGALS3, SCNN1A, SERPINF1, SLC35E2B, FOXO4, DIAPH2, C1RL, APOD, MME,
GRN, RGS2, NR4A2, CALCOCO1, PLIN2, RGS10, ASS1, CUX1, C1R, CYP1B1, TFPI, ADA2, GLRX, FTH1, GPNMB

Down-regulated or lower (69):
NT5DC2 FOSL1 PRDX4 STMN1 SLC16A3 TSPAN13 TUBB6 CDC25A CCNA2 CAV2 PLOD2 PDGFA APBB2 MELK PRSS23 DKK1 MYCBP CKS1B BIRC5 ANXA3 TUBG1 LIMA1 DTL MCM5 SUB1
CNN3 S100B SPC25 JMJD6 NME1 RPA3 ZWINT HMGCS1 TRIP13 NME4 MCM6 TUBB3 HBEGF RRM2 LRRC59 RANBP1 SRSF2 PCLAF AURKA TUBB4B TYMS SNRNP25 CDK1 MAD2L1 INSIG1
PBK UBE2S FEN1 TK1 GINS2 SCML1 STUB1 UAP1 CENPU CCND1 CDC6 SHCBP1 GBP1 PLAC8 SRM TIPIN CD69 CSE1L SPP1
